Organism: Homo sapiens
Source: Enrichr library L1000 Kinase and GPCR Perturbations
Set type: genes differentially expressed after knockdown, knockout, mutation or overexpression of the named gene
Resource: https://clue.io/

Up-regulated or higher (300):
HLA-F-AS1, RAD51D, FAM182B, SNX6, FLT1, SLC25A32, ZNF609, LRRC23, MANBA, SERPINI2, TRAM1, LY6G5C, PAX3, RRS1, THRA, CASP8, RBM3, GNAI1, GTF2E2, USP36, PGLYRP4, ZNF322P1, SCIN, PYY, ERBB3,
C8ORF60, INSL6, IFNA6, UBAC1, PMPCB, TMSB10, FMO5, FRAS1, NTF3, DUOX1, URB1, GNPDA1, KLHL9, HEY2, ANKMY1, ERC1, TCFL5, DAPK1, LILRA2, FAM215A, LCP1, ZNF343, EIF4E2, HMGA2, RAP1GAP,
PRMT2, ALDOA, SYT12, SEC31B, XPNPEP1, GJA8, HLA-DQA1, SORBS2, MT4, DYNC2I1, FANCE, EBF2, FUBP3, HTR1F, RSL24D1, DNAH9, MTMR9, DLX6, SNX29, MCAT, BAMBI, EPHA3, CAPZA1, SLC26A1, ASB13,
SMG8, SLC6A11, CDH15, COG5, GPATCH2, POFUT2, CCR8, TSPAN9, KXD1, RRP12, TNFSF11, ITPR1, KDM7A, RALGDS, MIR600HG, RPS3A, NEUROD2, GEMIN2, FLT3LG, MUM1, BRAF, ERN1, SLC35E1, AIRE, CDADC1,
LOC100128640, ELOC, TSFM, PARVB, EMC1, TEX13B, PGM5, JRKL, RAP1B, YWHAH-AS1, GNB1L, ALLC, DHX40, CEMP1, FERRY3, SNAP29, KLF17P1, TRAF3, HEY1, CSGALNACT2, PTGES, SREK1IP1, KRT3, LPCAT4, TNFRSF14,
BNIP2, TUB, FOS, SLC1A4, KAZN, LMNB1, PIBF1, LARP7, SLC25A23, SYCP1, ATP8A1, TMCO6, TSKS, RPS27, CSNK1D, CYB5A, CD320, S100A12, HIF3A, WRNIP1, NUP205, RCVRN, ERLIN2, SUCLG1, MAGED2,
TAF1, C2orf72, MRFAP1L1, NOL10, NCR2, NXF2, EIF3A, CAPN11, ZNF133, CYRIB, TP53BP1, MAPK4, ZNF227, NR0B2, CES1, FHL3, MIR9-1HG, BRD3OS, TOR4A, PMS2P2, MIER2, KIF16B, DRD2, ASMTL-AS1, CDON,
KHDC4, ERI3, GRK1, TGIF2, RPS4X, CHRNA10, ADAM30, SARDH, LINC00474, ACTL6A, DHDDS, SEMA3B, PKN2, HOXA2, EHD4, WNT6, WDR91, PTPRN2, CRISPLD2, USP39, TM6SF1, TPT1, GEMIN7, PRKAG2, CCDC51,
ETFA, EEF1B2, SPAG11B, CENPN, NGRN, DUSP21, DGCR6L, EEF1G, CTNND2, CRYBA4, OXSM, CRELD1, HCG4B, CENPC, LAGE3, CCT8L2, APC2, LPCAT3, KRT9, GNRH2, CELF2, LGMN, SPG21, CSTA, MRPL2,
BRF1, PRM1, CYB5R4, IL9R, VPS54, GREM2, EEF1AKMT2, CCNC, TP63, SRI, NUP62CL, ATP5PO, TBX6, PRAMEF11, GPR45, HAP1, PER2, TSSK2, CCKAR, NFATC4, RFWD3, TELO2, LBR, ZFP2, SLC8A1,
TFDP3, CHRND, RPL7, PURG, RPAP2, MGA, PTP4A1, ACD, SPAG11A, PTAFR, ZKSCAN5, COQ8A, LHCGR, ZNF536, EEF1D, IFT56, GLRB, SLC6A3, MKRN7P, B3GALT5, KCNA4, GABRA4, ARFGAP3, TBX10, CATSPERG,
ZNF665, EMX1, KANK3, NPC1, STAC, POLD4, NBR2, DBP, KIR2DL4, RHEB, NUP54, DUS4L, DDB1, SSBP1, B9D1, TIPRL, TRMT2A, HEMK2, CDH19, BMP8B, OR51E2, LOC284244, MCUB, NAA40, VPS53

Down-regulated or lower (300):
LILRB2, NTNG1, PLEKHA8P1, PLCB4, RARRES2, COX10, TNFAIP3, MAST2, RNF185, RC3H2, PDE6C, GAN, SPRED2, FXR2, MOGAT2, SCGB1D2, YBX3, STXBP2, VWA8, SERP1, GABRA6, SEMA6C, LRRTM4, BIRC5, HAND2,
NUDT7, TRIP12, PPFIA2, TBC1D1, ELOA2, YEATS2, GGA2, MEIS1, ACADVL, MC1R, CSF2, PIK3R2, ABCB9, SPAG7, ZFYVE9, ST14, TTC21B, SLC38A1, ZNF335, ASL, LFNG, MLNR, PCDHA2, CDC42EP2, IL12B,
FAM131B, TMEM260, FOLH1B, UNC13A, ADCY10, RAB11FIP3, ZNF580, PI4KB, OR10H2, STUB1, ZNF35, ARAP1, CLN6, EPB41, STAMBPL1, CNPY2, CAMK2G, ZMYM5, UBA1, FAM204A, LARGE1, SDC3, SDC1, KANK2, H1-5,
DOCK9, TRIM62, TBR1, LINC00652, DRP2, MED31, ZBTB7B, PISD, PBOV1, CFAP44, MTNR1A, INO80B, PEA15, CEP41, OR2F2, SLC39A1, LINC01963, GMPS, GNRH1, WASL, NRDC, MNMIP1, ERMAP, SPATA31F2P, CAMK1D,
SLC35B1, LOC51145, COL4A1, CCDC30, ABHD17B, SCRN3, PIGV, ZNF471, DIAPH2-AS1, ZBTB7C, NPY5R, ZCCHC8, SH3BP5, HOPX, KLHL25, GFM1, KCNJ13, CNIH1, DNAJC22, ATP6V0A1, H2BC8, AAAS, COPB2, SETD1B, SLC39A2,
AQP6, ZBTB22, NPPC, ELOVL1, GPR12, POLDIP3, DYNC1LI1, SLC25A30, P2RX2, GPR31, ZSWIM8, FRMD4B, SLC1A6, RASL10A, PI4K2A, NOC4L, AMT, TSR2, CHMP1A, NIPAL3, ZNF480, ZNF174, CHD8, FLJ21369, COA7,
MYF5, NABP1, CDK10, BAZ2A, PPP4R3A, TLL1, ALG3, FLRT3, MTO1, ZNF75D, PYCR1, ESPL1, ZNF358, PTPN2, FBL, ADAM29, HPSE2, NKTR, RMND5B, NME1, PPM1G, ABCC10, OR2B6, DVL3, H3C7,
RPS6KB1, LIMS3, TTC23, CYSLTR1, COL4A4, NOX3, TMEM259, FARSA, SLC46A3, CRTC1, TMEM39B, UNC93A, SPATA6L, BCAN, DXO, SPRING1, ANKRD40CL, ATG13, OR7A10, TBC1D19, VPS39, ZWINT, LRRFIP2, HARS2, DNM1L,
PPP2R5A, SLC37A4, HUWE1, PFKFB4, ANAPC1, STIL, MTMR7, RRAGA, PARPBP, HS3ST2, AP4E1, TIE1, ATP9B, MYG1, GCNT4, HNRNPC, GIPC1, HDGF, LRFN4, CNR2, KLK12, ASAP3, PRX, TNK1, ZNF780B,
INTS11, TXK, RAD21L1, TBC1D17, WDR59, CTNNA3, MGC2889, KRT36, PTPN13, RPL22, CELSR3, GRB2, NUP85, IL17A, ATG4B, KCNV1, DLG2, SMARCB1, ZNF365, ATG2B, DIO1, PTGER1, SELP, N4BP2L2-IT2, SCUBE3,
SLC22A13, LOC100129648, NFYB, OXSR1, PYHIN1, HRH4, CNNM1, TIMM9, FAM13C, ST6GAL1, CD180, RNF5, KIF15, CDS1, PRKAR1B, DNAI1, TMEM115, CDR2L, TACR3, HNF1B, TAAR3P, GRIN2B, VPS45, GPS2, MED16,
ATXN7L3B, GNA14, PQBP1, LOC100287387, TP53BP2, CACNA1H, HAL, RNASEH2B, LMNA, MICU1, PAGR1, HERC3, FAM153A, PFN1, TMEM248, PELP1, ZZEF1, SYT13, HTR7P1, GGA3, TP53AIP1, OVGP1, TIA1, POF1B, ZDHHC3

Gene set: GRIN3A knockdown 96h HA1E
